Organism: Homo sapiens
Source: Harmonizome dataset Tahoe Therapeutics Tahoe 100M Perturbation Atlas
Set type: drug perturbation
Association: gene-drug perturbation associations by differential expression of gene following drug perturbation
Measurement: gene expression by RNA-seq

Increased expression (100):
IGF2, FTH1, EEF2, CITED2, HSP90AA1, VIM, DOCK4, GPRC5A, THSD4, PFN1, DYNC1H1, RAD51B, FLNB, UBASH3B, PCBP1, TMSB10, FLNA, PABPC1, MAML3, ACTG1, PRR16, BICC1, MBNL1, NFAT5, LDHA,
FMNL2, ITGB5, TOP2A, HMGA1, CMIP, PAWR, P4HB, PRPF8, SLC38A2, KCNQ5, SRGAP1, PCBP2, INPP4B, NUP58, ECT2, NEBL, KLF7, RACK1, PHLDA1, EGR1, RPS12, MYC, GLIS3, SLC25A6, NHS,
TTC28, PDE4D, FGG, ADGRG6, ACTN1, RERE, AUP1, RBPJ, TGFB2, BNIP3L, SMOC1, UAP1, CDK2AP2, ELL2, KDELR1, MARCHF4, SCD, RASSF8, BLTP2, DPYSL2, DIP2B, STT3A, STRN3, CXCL8, P3H2,
EFNA5, UBAP2L, SIPA1L1, EGFR, MYO19, NFE2L1, SEMA3A, MAP3K5, PTPRJ, CABIN1, PYGL, SLC4A7, TNPO3, FOXP1, KLF6, HMGA2, SF3B1, DCLK2, EPC1, TIMM23B, YTHDF3, EDIL3, IMMP2L, NFIB, SEMA4B

Decreased expression (100):
GAPDH, MT2A, TM4SF1, HSPA5, TFPI2, PTMA, TXNRD1, IER3, FTL, RPL19, HSP90B1, RPS6, RPS21, EIF1, NPM1, CALM2, ZFAND3, AHNAK, DENND4A, AKAP12, TPM3, RPS4Y1, TPT1, COXFA4L3, S100A10,
AP2B1, KTN1, MAP1LC3B, RPS25, RPL8, DSCAM, HNRNPA2B1, CFLAR, HNRNPU, RPS27A, CANX, RBM39, CYP1B1, ASPH, UBC, RPS15, UBR5, RTN4, RPS8, RPS23, BASP1, SETD5, RHEB, RPLP1, FAM107B,
SRGN, ATP5F1B, RPS5, NOP58, NAMPT, YBX3, RAB1A, RPL38, FGB, PLOD2, HNRNPH1, SOD2, TRIP12, NAP1L1, RPS10, RPL7, PPIB, GOLGB1, EEF1A1, RAD21, ITGB1, DST, RPS24, ARID4B, B2M,
STAU1, ETS1, DEK, ANKRD11, MARCHF6, MARK3, ASTN2, CCT5, NFE2L2, CRIM1, S100A6, BCLAF1, ACTR3, HIVEP2, CAVIN1, ACTR2, RPL12, HNRNPM, XRCC6, RPL36A, SERF2, S100A9, RPS11, ARPP19, SDC4

Set: Pexidartinib (hydrochloride)_NCI-H2030
Pexidartinib (hydrochloride) perturbation in NCI-H2030 cell line (Tahoe Therapeutics)
